Genes Up-Regulated In Oligodendrocytes Of zQ175DN Vs WT PMID32681824
Mus musculus, Enrichr library HDSigDB Mouse 2021

Study: PMID:32681824
Set type: gene signatures collected for Huntington's disease research
Resource: https://www.hdinhd.org/

Genes (55):
- Lrrc4c (leucine rich repeat containing 4C)
- Negr1 (neuronal growth regulator 1)
- Ctnna2 (catenin alpha 2)
- Dlg2 (discs large MAGUK scaffold protein 2)
- Cadps (Ca2+-dependent secretion activator)
- Ralyl (RALY RNA binding protein-like)
- Nrg1 (neuregulin 1)
- Kcnip4 (Kv channel interacting protein 4)
- Cadm2 (cell adhesion molecule 2)
- Sema6d (sema domain, transmembrane domain (TM), and cytoplasmic domain, (semaphorin) 6D)
- Tenm2 (teneurin transmembrane protein 2)
- Epha6 (Eph receptor A6)
- Fgf14 (fibroblast growth factor 14)
- Adgrb3 (adhesion G protein-coupled receptor B3)
- Hs6st3 (heparan sulfate 6-O-sulfotransferase 3)
- Tjp1 (tight junction protein 1)
- Syt1 (synaptotagmin I)
- Nrg3 (neuregulin 3)
- Dmd (dystrophin, muscular dystrophy)
- Tanc2 (tetratricopeptide repeat, ankyrin repeat and coiled-coil containing 2)
- Celf2 (CUGBP, Elav-like family member 2)
- Lrrtm4 (leucine rich repeat transmembrane neuronal 4)
- Grm7 (glutamate receptor, metabotropic 7)
- Anks1b (ankyrin repeat and sterile alpha motif domain containing 1B)
- Fgf12 (fibroblast growth factor 12)
- Luzp2 (leucine zipper protein 2)
- Gria1 (glutamate receptor, ionotropic, AMPA1 (alpha 1))
- Sorcs1 (sortilin-related VPS10 domain containing receptor 1)
- Mgat4c (MGAT4 family, member C)
- Grid2 (glutamate receptor, ionotropic, delta 2)
- Phactr1 (phosphatase and actin regulator 1)
- Galntl6 (UDP-N-acetyl-alpha-D-galactosamine:polypeptide N-acetylgalactosaminyltransferase-like 6)
- Rnf220 (ring finger protein 220)
- Pcdh15 (protocadherin 15)
- Robo1 (roundabout guidance receptor 1)
- Lsamp (limbic system-associated membrane protein)
- Csmd1 (CUB and Sushi multiple domains 1)
- Rora (RAR-related orphan receptor alpha)
- Ank3 (ankyrin 3, epithelial)
- Ctnnd2 (catenin delta 2)
- Lrrc7 (leucine rich repeat containing 7)
- Nrxn1 (neurexin I)
- Frmd4a (FERM domain containing 4A)
- Nrxn3 (neurexin III)
- Il1rapl1 (interleukin 1 receptor accessory protein-like 1)
- Kcnd2 (potassium voltage-gated channel, Shal-related family, member 2)
- Tmem132d (transmembrane protein 132D)
- Kcnq5 (potassium voltage-gated channel, subfamily Q, member 5)
- Rbfox1 (RNA binding protein, fox-1 homolog (C. elegans) 1)
- Nlgn1 (neuroligin 1)
- Cntnap2 (contactin associated protein-like 2)
- Macrod2 (mono-ADP ribosylhydrolase 2)
- Sgcz (sarcoglycan zeta)
- Cdh18 (cadherin 18)
- Tmem178b (transmembrane protein 178B)
